Organism: Homo sapiens
Source: Harmonizome dataset Tahoe Therapeutics Tahoe 100M Perturbation Atlas
Set type: drug perturbation
Association: gene-drug perturbation associations by differential expression of gene following drug perturbation
Measurement: gene expression by RNA-seq

Increased expression (100):
HSP90AB1, HNRNPU, POTEF, HDAC9, HMGB2, ZEB2, NPM1, HSP90AA1, HSPD1, DNAJC5, RASAL2, NFKBIA, PRPF40A, SAMD4A, PEG10, PRKDC, BACH2, ZFAND3, EIF4G1, CENPF, FIGN, TPX2, DYRK1A, HNRNPC, G2E3,
EIF5AL1, SCFD1, TPM3, GLS2, TMSB10, HNRNPD, RPL3, MYL6, ROBO1, HS3ST5, SUGT1, HNRNPA1, DST, TTC28, FAM171B, CHD1, SRP54, CDYL, MKI67, CALM3, PDCD5, TOP2A, CSDE1, ATP1B3, RPS4X,
TRPS1, SMC4, B2M, PM20D1, ZNF217, TRERF1, BRAF, CMSS1, EGLN3, KIF4A, CEP192, XPR1, IGF1R, ZNF608, NPAS3, SF3B2, EPB41L3, RALGAPA1, UTRN, MYH9, CD46, EEF2, RPS2, CNOT1, PLCB4,
RPS3, NAP1L1, CCDC88A, ANKRD33B, PSMD14, LHFPL6, SNRNP200, HNRNPA2B1, RPL31, PRAG1, GPC4, CDC27, SEMA3C, RBM26, AHCTF1, PSMA6, MB21D2, PDSS2, KDM6A, KNL1, UBR4, QTMAN, NKD1, SEMA3A, SLC71A1

Decreased expression (100):
- CDH10 (cadherin 10)
- COL11A1 (collagen type XI alpha 1 chain)
- PCDH9 (protocadherin 9)
- COL5A2 (collagen type V alpha 2 chain)
- VIM (vimentin)
- CDH6 (cadherin 6)
- WSB1 (WD repeat and SOCS box containing 1)
- P4HA1 (prolyl 4-hydroxylase subunit alpha 1)
- GAPDH (glyceraldehyde-3-phosphate dehydrogenase)
- ITGAV (integrin subunit alpha V)
- ADGRL2 (adhesion G protein-coupled receptor L2)
- PHIP (PHIP subunit of CUL4-Ring ligase complex)
- CTNNA2 (catenin alpha 2)
- COL1A2 (collagen type I alpha 2 chain)
- RPS6 (ribosomal protein S6)
- CTNNA3 (catenin alpha 3)
- PGK1 (phosphoglycerate kinase 1)
- ERBB4 (erb-b2 receptor tyrosine kinase 4)
- ERO1A (endoplasmic reticulum oxidoreductase 1 alpha)
- SOX2 (SRY-box transcription factor 2)
- RPS8 (ribosomal protein S8)
- H1-0 (H1.0 linker histone)
- MDK (midkine)
- CADM2 (cell adhesion molecule 2)
- MARCKS (myristoylated alanine rich protein kinase C substrate)
- RAD51B (RAD51 paralog B)
- DYNC2H1 (dynein cytoplasmic 2 heavy chain 1)
- GPC3 (glypican 3)
- PDIA3 (protein disulfide isomerase family A member 3)
- PDE4D (phosphodiesterase 4D)
- KDM3A (lysine demethylase 3A)
- AHNAK (AHNAK nucleoprotein)
- TENM3 (teneurin transmembrane protein 3)
- ENO1 (enolase 1)
- UACA (uveal autoantigen with coiled-coil domains and ankyrin repeats)
- WASF2 (WASP family member 2)
- LOC102724023 (glutamine amidotransferase class 1 domain containing 3B)
- RNF213 (ring finger protein 213)
- MKLN1 (muskelin 1)
- RLF (RLF zinc finger)
- LAMC1 (laminin subunit gamma 1)
- ADGRV1 (adhesion G protein-coupled receptor V1)
- RBMS3 (RNA binding motif single stranded interacting protein 3)
- TXNRD1 (thioredoxin reductase 1)
- SNX6 (sorting nexin 6)
- ZC3HAV1 (zinc finger CCCH-type containing, antiviral 1)
- HECTD1 (HECT domain E3 ubiquitin protein ligase 1)
- RPS16 (ribosomal protein S16)
- TCF12 (transcription factor 12)
- PITPNC1 (phosphatidylinositol transfer protein cytoplasmic 1)
- EAPP (E2F associated phosphoprotein)
- NCAM2 (neural cell adhesion molecule 2)
- URI1 (URI1 prefoldin like chaperone)
- PGAP1 (post-GPI attachment to proteins inositol deacylase 1)
- AKAP10 (A-kinase anchoring protein 10)
- PPP1R12A (protein phosphatase 1 regulatory subunit 12A)
- HSPA5 (heat shock protein family A (Hsp70) member 5)
- KMT2E (lysine methyltransferase 2E (inactive))
- UBE2K (ubiquitin conjugating enzyme E2 K)
- TPT1 (tumor protein, translationally-controlled 1)
- TANC2 (tetratricopeptide repeat, ankyrin repeat and coiled-coil containing 2)
- JMJD1C (jumonji domain containing 1C)
- ZC3H12B (zinc finger CCCH-type containing 12B)
- DARS1 (aspartyl-tRNA synthetase 1)
- PTBP2 (polypyrimidine tract binding protein 2)
- STRN3 (striatin 3)
- ADNP (activity dependent neuroprotector homeobox)
- ABCA1 (ATP binding cassette subfamily A member 1)
- LIMS1 (LIM zinc finger domain containing 1)
- SETD5 (SET domain containing 5)
- BMPR2 (bone morphogenetic protein receptor type 2)
- CBFA2T2 (CBFA2/RUNX1 partner transcriptional co-repressor 2)
- BIRC6 (baculoviral IAP repeat containing 6)
- RPL34 (ribosomal protein L34)
- KMT5B (lysine methyltransferase 5B)
- ZFP36L1 (ZFP36 like 1 zinc finger CCCH-type)
- BNIP3 (BCL2 interacting protein 3)
- HMCN1 (hemicentin 1)
- NF1 (neurofibromin 1)
- TMTC2 (transmembrane O-mannosyltransferase targeting cadherins 2)
- ERC2 (ELKS/RAB6-interacting/CAST family member 2)
- GRB10 (growth factor receptor bound protein 10)
- PCLO (piccolo presynaptic cytomatrix protein)
- PPP3CA (protein phosphatase 3 catalytic subunit alpha)
- NDRG1 (N-myc downstream regulated 1)
- TTC3 (tetratricopeptide repeat domain 3)
- UBE2G1 (ubiquitin conjugating enzyme E2 G1)
- MYOF (myoferlin)
- KCNQ5 (potassium voltage-gated channel subfamily Q member 5)
- EIF4G3 (eukaryotic translation initiation factor 4 gamma 3)
- CD55 (CD55 molecule (Cromer blood group))
- ARID2 (AT-rich interaction domain 2)
- KMT2A (lysine methyltransferase 2A)
- MAP3K2 (mitogen-activated protein kinase kinase kinase 2)
- SLC38A2 (solute carrier family 38 member 2)
- CUX1 (cut like homeobox 1)
- DENND5B (DENN domain containing 5B)
- HSPA9 (heat shock protein family A (Hsp70) member 9)
- MARCHF6 (membrane associated ring-CH-type finger 6)
- SAMD11 (sterile alpha motif domain containing 11)

Set: Betamethasone dipropionate_NCI-H661
Betamethasone dipropionate perturbation in NCI-H661 cell line (Tahoe Therapeutics)
